Organism: Homo sapiens
Source: DSigDB
Evidence: expression signature from Connectivity Map microarrays

Down in HL60 cells (4):
- SLC16A3 (solute carrier family 16 member 3)
- HSPA1A (heat shock protein family A (Hsp70) member 1A)
- HSPA1B (heat shock protein family A (Hsp70) member 1B)
- NCKAP1L (NCK associated protein 1 like)

Up in HL60 cells (2):
ABO RPS6KA2

Down in PC3 cells (1):
- LINC00273 (long independently transcribed non-coding RNA 273)

Up in PC3 cells (1):
DMP1

Compound: demeclocycline
